MGS491 Human male protein intake 0pt5g per kg vast lat age63to79y v age21to43y GSE9419
Homo sapiens, Enrichr library SysMyo Muscle Gene Sets

Study: GSE9419
Set type: genes differentially expressed in disease samples or models against controls
Resource: http://sys-myo.rhcloud.com/

Up-regulated or higher (61):
ACTL6A, ADIRF, ATP1B1, ATP1B4, BTG2, C12orf75, CEBPB, CHIC2, COL21A1, CREB5, CRIM1, DERL1, ELF1, ERBIN, F13A1, FAM13C, FEZ2, FLRT3, FMNL2, FOXO3, GREB1L, HMGXB4, HPGD, IER5, IL33,
JAZF1, KLF9, LARP4B, LDAF1, LGR5, LPP, LRP1B, LRRK2, MAN2A1, MAP3K7CL, MAP4K3, MIR133A1HG, MYH7B, MYOZ2, NT5C2, OTUD1, PDK4, PFKFB2, PHIP, PLAT, PLIN2, POT1, RALGAPA1, RBM39, RP11-138A9.1,
RP11-172H24.4, SCAF8, SELENOM, SKAP2, SLC38A2, TCEAL1, TGFBR3, TMEM245, USP54, VPS13A, XPO4
